Organism: Homo sapiens
Source: Enrichr library L1000 Kinase and GPCR Perturbations
Set type: genes differentially expressed after knockdown, knockout, mutation or overexpression of the named gene
Resource: https://clue.io/

Up-regulated or higher (300):
TOE1, VENTXP1, RITA1, SMG7, NCBP3, PITX3, PRMT8, DLEU2, OCM2, NPR2, MAP1A, IL37, MED9, PSPN, CYSLTR2, KCNC4, ERCC3, ATP6V0A2, C5AR2, DMPK, SPTAN1, TCP10L3, MRPL57, ETV7, THPO,
SP100, BMP8A, LAMB4, CACNB2, PPP2R5A, RPL30, HCRT, CHRNB1, TAOK2, NR5A1, KCNAB3, RNF208, PHLPP1, TRIP11, NPBWR2, RAPSN, SLC25A42, SLC19A4P, RNF216, ZNF207, GRM8, GRK3, FGF12, RPL23A, CRX,
DLX4, NECTIN1, KLHL20, DLGAP1, NAGLU, HTR6, NPPA, TSR1, MSH4, RPL17, RPS3A, RS1, RPL21, KCND3, IKBKE, GSN-AS1, GPX5, ABHD6, SRF, SIGLEC8, PYGO1, NPFFR1, DYM, RPS18, STIM1,
LTA, GPLD1, ATP2A2, MRM3, IGSF9B, SESN1, PDE12, HCRTR1, RECQL5, POU3F1, GRIN2D, OR10C1, LOC100129648, LMTK2, EEF1A1, LRAT, RPS15, MUSK, APBB1, TRIM62, RPS24, DNAJB12, DOCK2, C3orf18, MARK2,
ATP2B3, GSK3A, HIF1AN, R3HDM1, NCOR1, DCAF8, ACHE, MBD1, TSN, CHRND, TCL6, KCNN1, KLF12, RCVRN, RPS27, MED27, GIPR, PPARA, OSGIN1, DCP1A, MIA2, ALKBH4, MYH15, LARGE1, HDAC6,
BTBD7, NSFL1C, GRIK3, DDAH1, XPO4, VPS53, TESPA1, RAD54L2, TNNI3K, FAM224A, GCGR, NAA35, RPL7A, RBM26, RPLP0, TMC7, FASTKD2, COQ8A, KCND1, RPL27, AKAP6, TPT1, GRM7, BRF1, CYP3A4,
ADRB1, NAGPA, SP3P, N4BP2L2-IT2, BLCAP, DRD1, EXTL1, RPS13, SLC22A17, MERTK, SEMA6C, UCP3, CMA1, OR2H2, DLG4, UBE2W, CRYBA1, ZNF506, TNFRSF10C, TIMM8A, CABP5, EFNA2, CHRD, SLC13A3, GPR32,
CDK13, POU6F1, EGR1, SENP3, FBXO41, STX17, PDC, RPL9, POLL, E2F2, STAMBPL1, FOXL1, GPATCH3, LOC100287483, SNTB2, ZBTB7A, RPS4X, ANXA2P1, MAPRE3, PHF2, YY2, SLC16A10, RPS29, PLEKHH3, CA5A,
PNPLA2, TOP3A, ST8SIA5, DHRS7, RPL41, OGA, MAP2K7, TNFSF11, C10orf88, PRKN, TTC21B, MR1, DBN1, C1QL1, CFAP410, PPARD, SQSTM1, ASIC3, FLJ21369, HTR7P1, ACTG1, FARS2, MYBPC3, SLC2A4, FN3K,
OTOF, TEF, SFT2D2, CDK11A, BMP3, URB1, PAX7, ZNF529, CNTN6, CHPF2, DGCR11, PMPCA, PAK5, CALM2, GAPDH, TNPO2, RPL18, ALOXE3, RPS20, CCDC82, ABCD2, RPS6, GREM2, ASB7, RXFP3,
PVT1, GLUD2, TRMO, EXOC6B, THAP3, C12orf43, FBXL8, RBMY2FP, RGS6, HMGB1, NRDE2, SFSWAP, MKRN3, PPIA, DNASE1L2, RPS10, MYOD1, ZNF41, LCE2B, ADRA1D, TGOLN2, HPS4, LIMK1, PABPN1, NCLN,
AZGP1P1, PGM5, USP34, CLSTN3, ZNF133, CAMSAP1, UBE2D3, HUWE1, TRADD, KCNQ4, LRCH3, CLN6, LMAN2L, FOXE3, RBP3, PIMREG, KRT9, RPL3, TGFBRAP1, PTGS2, LOXL1, ABCB11, AXIN1, MAPK11, TBR1

Down-regulated or lower (300):
ABCG4, ACSBG1, ADAMTS13, AIRE, AKAP3, AKAP4, ALLC, ALX3, ANKRD26, APAF1, APOBEC3G, ARL2BP, ARL3, ARL4D, ATF2, ATG10, AUNIP, B3GALNT1, BACE1, BAIAP2L2, BBS7, BCO1, BRCA1, BTN1A1, BTRC,
C14ORF56, CACNA1B, CAPN5, CBX8, CCDC9, CCIN, CDC25C, CDC5L, CDC6, CDH3, CDK1, CENPI, CEP152, CEP97, CFAP74, CHRNA6, COL4A3, CPA2, CPNE6, CR1, CRADD, CRYBB3, CSF2, CST8, CT55,
CT62, CUZD1, CXCR6, CYLC1, DALRD3, DNAH3, DNMT3L, DPH5, DRICH1, DUS2, E2F1, EDN2, EFCAB6, EIF2S2, EIF3M, EIF5A2, ELAVL2, EPPIN, ERMAP, F2RL3, FAM153A, FAM162A, FAM182B, FAM66D, FAM76A,
FBXO24, FBXO4, FGF21, FGF23, FGF3, FKBP6, FLJ11710, FLJ20712, FOXRED2, FRAT2, FRK, FUT5, FZD8, GADD45GIP1, GALNS, GAN, GOLGA6A, GPATCH4, GPR45, GRK4, GTPBP10, GUCA1B, H2AP, H2BC11, H2BC15,
H4C13, HAAO, HCRTR2, HDAC2, HDAC3, HEMK1, HGF, HIVEP3, HS3ST3B1, HSF2BP, HTR1A, HTR1F, HTR2C, HUNK, HUS1, IDI2-AS1, IFT46, IFT56, IGHG1, INE1, IQCK, KATNA1, KCNC2, KCNJ14, KIAA0319,
KIAA1661, KIF17, KIF25, KLHL25, KRT19P2, KRT32, KRT33A, KRT8P12, KSR1, L3MBTL1, LAMA1, LCAT, LHCGR, LIN7C, LINC00115, LINC03124, LOC100128640, LOC100130331, LOC100294145, LOC441601, LOC646934, LOC647070, LOC81691, LPAL2, LRRC37BP1,
LYZL6, MADD, MAGEA8, MAGEL2, MAPK4, MATCAP2, MATN1, MATN4, MEFV, MGAT5, MINAR1, MLLT10, MMP11, MRE11, MRPS18C, MS4A5, MSH3, MYF5, MYO19, NAA11, NCAPH2, NDUFB7, NEU2, NFRKB, NFYA,
NOS2, NPAT, NRF1, NUDT21, NUP50, ODF1, OR3A3, OR7A17, OR7C1, OR7E19P, OR7E24, OSGEPL1, OSGIN2, P2RY6, PAFAH1B2, PDE7B, PFKFB4, PGK2, PGP, PHKA1, PIWIL1, PKDREJ, PKNOX1, PLEKHA8P1, PLK1,
PNO1, POLB, PPEF2, PQBP1, PRM2, PRO2012, PROZ, PRPS1L1, PRR34, PRUNE1, PSG1, PSG11, PSMC3IP, QPCTL, RAB6A, RAB8B, RAD51D, RARA, RASSF7, RBM34, RECK, RHEB, RNF17, RNF185, RPL10L,
RPL23AP53, SAFB, SAGE1, SCAND2P, SCRN3, SETDB1, SFRP5, SHCBP1L, SIRT5, SLC12A3, SLC1A4, SLC24A1, SLC39A9, SLC4A5, SLC66A3, SLC6A11, SLC7A10, SLC9A3, SLCO1A2, SLITRK2, SMIM2, SMPD2, SNRPC, SNX29P2, SOCS7,
SPATA31C2, SPIDR, ST20, ST7L, STAG3L4, TAAR5, TAF4, TAF7L, TBC1D22B, TBC1D29P, TBCE, TBX6, TCAF1, TCOF1, TDRD1, THOC1, TIMM50, TIPARP, TMEM238L, TMT1A, TNIP1, TRAPPC2L, TRIM48, TTC23, TTPAL,
TUBGCP2, UNC5C, UPK3A, USE1, UTF1, UTP6, VAC14, VIM, VN1R1, WDCP, WDR55, WDR76, WRAP53, XPO7, XYLB, ZBTB14, ZBTB22, ZFHX2, ZNF227, ZNF250, ZNF276, ZNF324, ZNF571, ZNF770, ZZEF1

Gene list: STK10 knockdown 96h HCC515
